# CPD001 MCF7 24H-trifluoperazine dihydrochloride-10.0

Organism: Homo sapiens
Source: Enrichr library LINCS L1000 Chem Pert
Set type: genes differentially expressed after treatment with a drug or compound
Resource: https://clue.io/

Up-regulated or higher (95):
ABCA5, ABCA6, AKIRIN2-AS1, ARHGEF10, ASAP2, ATN1, ATRAID, ATXN10, ATXN2L, CCDC86, CEP68, CEP72, CEP76, CLN8, CLU, CPD, CTBP2, CTNNAL1, CYP2E1, DICER1, DKFZP434A062, ENSA, GABPB1, GRK6, HIC2,
HMOX1, HSPA1L, HTR5A, ID3, ID4, IDUA, IFNGR1, IFT81, IGKC, IL16, IL22RA1, ITGB1, ITGB1BP1, ITPR1, JMJD7, KCNJ12, KCNMA1, KLHL35, KNL1, L1CAM, LSM14A, MARS1, MIA2, MLEC, MPZL1,
MT1G, MTHFD2, NBR1, NCR3, NEMP1, NPAS2, NPHP4, NR0B1, NR0B2, NRXN2, NRXN3, PATJ, PAX4, PGAM1, PHKA1, PLCE1, PPFIBP2, PPIA, PPP1CA, PPP2R5B, PPP2R5D, PPP3R1, PRPF18, PRPF4, PRR14,
PRX, PTMA, PUF60, SIGLEC8, SLC25A13, SPICE1, SYNRG, TAF6, TANC2, TAPBPL, TBC1D1, TCF12, TCP11L1, TDRD3, TJAP1, TOMM34, TXNRD1, ZKSCAN5, ZNF821, ZNF83

Down-regulated or lower (59):
- ABCD1 (ATP binding cassette subfamily D member 1)
- ACADL (acyl-CoA dehydrogenase long chain)
- ADAM3A (ADAM metallopeptidase domain 3A (pseudogene))
- ADM (adrenomedullin)
- AFM (afamin)
- AHCYL2 (adenosylhomocysteinase like 2)
- APOC4 (apolipoprotein C4)
- APOD (apolipoprotein D)
- ASGR2 (asialoglycoprotein receptor 2)
- ASH1L (ASH1 like histone lysine methyltransferase)
- ATP9A (ATPase phospholipid transporting 9A)
- BBS7 (Bardet-Biedl syndrome 7)
- BRCA2 (BRCA2 DNA repair associated)
- BTF3 (basic transcription factor 3)
- C6orf62 (chromosome 6 open reading frame 62)
- CACNB1 (calcium voltage-gated channel auxiliary subunit beta 1)
- CASP10 (caspase 10)
- CASP3 (caspase 3)
- CDC6 (cell division cycle 6)
- CENPM (centromere protein M)
- CEP83 (centrosomal protein 83)
- CHD3 (chromodomain helicase DNA binding protein 3)
- CHI3L1 (chitinase 3 like 1)
- CIB2 (calcium and integrin binding family member 2)
- CLSTN1 (calsyntenin 1)
- COASY (Coenzyme A synthase)
- CROCC (ciliary rootlet coiled-coil, rootletin)
- CXCR3 (C-X-C motif chemokine receptor 3)
- DOCK6 (dedicator of cytokinesis 6)
- EBP (EBP cholestenol delta-isomerase)
- ETV4 (ETS variant transcription factor 4)
- FGFR2 (fibroblast growth factor receptor 2)
- FKBP4 (FKBP prolyl isomerase 4)
- FNDC3A (fibronectin type III domain containing 3A)
- FRZB (frizzled related protein)
- GART (phosphoribosylglycinamide formyltransferase, phosphoribosylglycinamide synthetase, phosphoribosylaminoimidazole synthetase)
- GATA3 (GATA binding protein 3)
- GTF3C2 (general transcription factor IIIC subunit 2)
- HADHB (hydroxyacyl-CoA dehydrogenase trifunctional multienzyme complex subunit beta)
- HEMK1 (HemK methyltransferase 1, mitochondrial release factors N(5)-glutamine)
- HGFAC (HGF activator)
- HMGCS1 (3-hydroxy-3-methylglutaryl-CoA synthase 1)
- LSR (lipolysis stimulated lipoprotein receptor)
- NALF2 (NALCN channel auxiliary factor 2)
- PGRMC1 (progesterone receptor membrane component 1)
- PIN1 (peptidylprolyl cis/trans isomerase, NIMA-interacting 1)
- PRKACA (protein kinase cAMP-activated catalytic subunit alpha)
- PSME2 (proteasome activator subunit 2)
- PYGL (glycogen phosphorylase L)
- RAB27A (RAB27A, member RAS oncogene family)
- RAI14 (retinoic acid induced 14)
- RALA (RAS like proto-oncogene A)
- RETREG2 (reticulophagy regulator family member 2)
- STAT5B (signal transducer and activator of transcription 5B)
- TIMM17B (translocase of inner mitochondrial membrane 17B)
- WDR26 (WD repeat domain 26)
- WIPF2 (WAS/WASL interacting protein family member 2)
- WIPI1 (WD repeat domain, phosphoinositide interacting 1)
- ZNF451 (zinc finger protein 451)
